Gene set: Candesartan-1300 mg/kg in CMC-Rat-Kidney-5d
Species: Rattus norvegicus
Database: Enrichr library DrugMatrix
Set type: genes differentially expressed in rat or human cells and tissues after a compound
Resource: https://ntp.niehs.nih.gov/drugmatrix/

Up-regulated or higher (322):
Snrpa, Ggh, Snx5, Etnk1, Rps10, Clta, Hmga2, Ccng1, Rab11fip5, Fhl1, C1qc, Fgf9, Dnaja2, Cryab, Epcam, Slc20a1, Tpm4, Rpl10, Umod, Ubl3, Nifk, Fbln5, Gsta2, Rab11a, Prelid1,
Vmp1, Sctr, Bzw1, Hopx, Hnrnpm, Lyz2, Cndp1, Txnip, Mpc1, Ube2b, Eps8, Mif, Hif1a, Cpa3, Gpx2, Eif4a1, Cryz, Ctsl, Btg2, Gpx3, Atp5mc1, Kti12, Ltap1, Ephx2, Uty,
Klc4, Prdx1, Rho, Csrp1, Slco1a8, Snx2, Odc1, Ccn2, S100a10, Selenof, Rbbp7, Stx7, Rhoa, Jmjd1c, Cstb, Cnn3, Rpl10a, Xpo1, Tagln2, B3GNT1, Zfp638, C1qb, Klk1b3, Ezr, Tsen34,
Itgb1, Yrdc, Diaph1, Cdh1, Tgoln2, Minpp1, Aldh6a1, Sult1c2a, Spred2, LOC685548, Ppp2cb, UGT1A6, RGD1561181, Psmd5, Use1, Pnrc2, Tmed2, Tgif1, Pef1, Cltc, Nme1, Nedd4l, Rps7-ps20, Tmem43, Psmb4,
Cic, Slco1a1, Dsp, Fxyd2, Degs1, Ctla2a, Rheb, Sorbs1, Nop58, Cand1, Scn1b, Cxcl10, Ndrg1, Fkbp5, Cxcl12, Slc38a2, Hnrnpk, Acsl4, Tsc22d3, F3, Ppp3r1, Dab2ip, Etf1, Tsc22d1, Grem1,
Ndufv2, Ldha, Crem, Popdc2, Gstt3, Rnf19a, Rad23b, Gclc, Tgm2, Tnfrsf12a, Pnrc1, Hdip1, Cib1, Acsl3, Tsku, Lcn2, Npm1, Col6a3, Hrg, Srsf11, Tpt1, Gadd45a, Wbp1l, Plpp5, G3bp2,
Adss2, Ppcs, Mgp, Hmgb1, Rack1, Rnps1, Hadh, Pnp, Cldn7, Pttg1ip, Inhbe, Spp1, Cfl1, Klf6, Rpl35a, LOC120102456, Ivns1abp, Gstp1, Calm2, Cdv3l1, Slc25a33, Grpel1, Cnot10, Enpep, Tns1,
Bkgd, Mtss1, HIAT1, Rps19, Ppp1cb, Bckdhb, Ldhal1, Rps6, Prpf39, Brk1, Lgals3, Ppfibp1, Hspa5, Spag9, Rpl32, Mat2b, Anxa5, Churc1, Hmgn1, Cldn3, Ren, Spsb1, Ugdh, Uqcrc2, Vegfa,
Tbce, Anxa1, Ppp2ca, Acly, Fem1b, Dstn, Dusp11, Itm2c, Cd74, Akr7a3, Rhoc, Wls, Clk4, Tomm20, Rps11, Txn1, Wdr1, Sertad1, Gnpnat1, Lsr, Resf1, Hadhb, Nfe2l2, Dlat, Tcp1,
Sub1, Cbfb, Aadat, Glod5, Sec23b, Ifrd1, Ywhah, Pfdn5, Rpl23, Vps51, Khdc4, HIST1H4B, Ammecr1l, Irak2, Rps15, Son, Ndfip1, Arfgap3, Rpl39, Rapgef5, Gstm1, Gsta3, Shb, Stat3, Arf4, Tacr1,
Ewsr1, Col4a5, Cebpd, Trak1, Atp5mf, Selenop, Sec11a, Srsf5, Dcn, Adora3, Sdcbp, Hypk, Chka, Zc3h15-ps3, Retsat, RT1-DMb, Napa, Cycs, Itprid2, Herpud1, Adamts1, Ifngr1, Irf7, Tmed9, Decr1,
Lmcd1, Myh9, Srxn1, Eif5, Chd1l, Aldh3a2, Hspe1, Hspa8, Tmem252, Ankrd13c, Chpt1, Ndel1, Gdi2, Pecr, Dync1i2, Dennd5a, Mtmr11, LOC120101643, Kdelr2, Rab5if, Rpsa, Clcnka, Pdcd2, Tubb4b, Ddx27,
Uba2, Top1, Gda, Hmox1, Ece1, Stradb, Ncbp1, Ets2, Ccl20, Nat8f3, Impact, Ipo7, Acta2, Epb41l5, Akr1b1, C5h1orf210, Hprt1, Emc3, Pcbp1, Rbm39, Snrpel1

Down-regulated or lower (278):
Abca2, Abhd14a, Abhd14b, Abhd17c, Acadm, Acads, Acp5, Acy1, Add3, Adh1c, Agpat1, Agtrap, Ahcy, Ak3, Akr1a1, Alas2, Anapc5, Ankmy2, Anpep, Apcs, Apoe, Apoo, Araf, Arpin, Atp1b1,
Atp5f1a, Atp5f1c, Atp5f1d, Atp5mc3, Atp5po, Atp6v0e2, Atp6v1a, Atp6v1c1, Avpr2, Babam2, Bach1, Bckdk, Bend5, Bms1, Bnip3l, Bri3, Btbd2, C13h1orf115, Calb1, Calml4, Camk2n1, Cbs, Cbx6, Ccdc47, Cdhr5,
Ces1c, Cggbp1, Cisd1, Cisd3, Clp1, Cltrn, Clybl, Cmbl, Cmtr1, Cnpy3, Coa4, Coa5, Commd8, Commd9, Cope, Cops9, Copz1, Cotl1, Cox14, Cox19, Cox5a, Cox7b, Crat, Crtap, Csde1,
Ctbp1, Ctdsp1, Cuta, Cux1-ps1, Cwc27, Cyp2e1, Dao, Dcxr, Ddc, Ddit4l, Ddx6, Defb1, Dgkg, Dhrs11, Dio1, Dpp7, Echdc1, Echs1, Eef1b2, Eef2, Eif3h, Entpd4, Erp29, Espn, Faap24,
Fads1, Fahd1, Fbp1, Flna, Fmo1, Fn3k, Folr1, Ftcd, Fth1, Fuom, G0s2, G6pc1, Gabarap, Galnt11, Galnt2, Gatm, Gbe1, Gk, Glb1, Glyr1, Gng13, Gpr21, Grhpr, Guk1, Gyg1,
Hacl1, Hao2, Hbs1l, Hddc3, Hexa, Hoga1, Ibsp, Id2, Id3, Igfbp5, Inmt, Ints14, Ip6k1, Kcna2, Kctd6, Kifc1, Lactb2, Lamp1, Lamtor1, Laptm4b, Ldhb, Ldhd, Lias, Lman1, Lman2l,
LOC103690178, Lrp2, Lrpap1, Maf, Mag, Mavs, Mcee, Micos10, Mmp14, Mmp9, Mpp1, Mrfap1, Mrpl28, Mrpl41, Mrpl42, Mrps16, Msrb1, Mtarc2, Mtch2, Naxe, Ndufa5, Ndufaf8, Ndufb5, Ndufb8, Ndufs7,
Nomo1, Nr2f2, Nrep, Nudt4, Osgin1, Ostf1, Pabir1, Pacc1, Pah, Pccb, Pck1, Pfdn1, Pgam1, Pgap6, Phpt1, Pklr, Plau, Plbd2, Plpp3, Pmm2, Prlr, Proc, Prodh2, Prph, Prxl2b,
Psph, Ptgds, PTHR1, Pts, Pxmp2, Rab29, Rab6a, Rbpms2, Rhot1, Rnpep, Rpl6, Rps17, Rps3a, Rps8, Rtl8a, S100a1, S100a16, Sae1, Samm50, Sat2, Scnm1, Sdhb, Selenbp1, Sephs2, Serp1,
Sert1, Sgta, Shmt2, Slc17a5, Slc19a1, Slc22a18, Slc22a2, Slc25a10, Slc25a25, Slc25a45, Slc25a52, Slc29a3, Slc37a4, Slc3a1, Slc48a1, Slc4a4, Slc7a7, Smad5, Smpd1, Snx3, Sod1, Sostdc1, Sparc, Spp2, Srsf3,
St3gal6, Dst, Taldo1, Tbca, Thada, Thnsl2, Timm21, Tmem126a, Tmem147, Tmem14c, Tmem176a, Tmem256, Tmem50a, Tmpo, Trappc1, Tst, Uap1l1, Uba3, Upb1, Uqcrh, Urod, Usp3, Vdac2, Wdfy1, Wdr83os,
Wfdc2, Xpo7, Xylt1
